ABL1_knockdown_137_GSE31534
Homo sapiens, Harmonizome dataset GEO Signatures of Differentially Expressed Genes for Kinase Perturbations

Study: GSE31534
Link: http://www.ncbi.nlm.nih.gov/geo/query/acc.cgi?acc=GSE31534
Set type: kinase perturbation
Association: gene-kinase associations by differential expression of gene following perturbation of kinase
Measurement: gene expression by microarray

Increased expression (301):
ZNF200, LRRFIP2, GPRASP3, DIS3L2, GSPT1, GTF2H5, ZNF493, OTULIN, LOC221272, CYLD, ZNF814, RPS4X, STXBP4, MED4, LRCH3, LOC440117, CSTF2T, ZDHHC20, TMED10, GPX2, LINC01348, UBE2F, EFCAB14, WTAP, SMAD4,
ZNF155, PRRC1, NKAPD1, RPP25L, AASDH, CYCS, GSAP, MYO10, NDUFAF8, DENND4C, GPR180, NEB, NMRK1, SLC33A1, CCNT2-AS1, STARD7-AS1, NUP188, MTF2, RAB23, HERC4, DACH1, NNT, KMT2C, EIF2B2, PIGC,
PPIB, SLC14A1, F11R, HDAC8, TTC1, PIGF, RPL35A, MIR155HG, HOXA3, MYB, GUSBP3, EMX2OS, ELOC, NAPEPLD, EIF2B5, VPS36, MIA3, SNRK, PCNX1, ZNF680, ZNF738, SPRY3, GCNA, DNAJC6, LMBRD1,
UBE2D1, MIR570HG, CT62, PLGLB2, CFAP107, THSD7A, CDC14B, PRR15, RSBN1, COX7B, CASC2, USP16, HMX2, LOC101928283, PFDN6, ATP6V1D, MXRA7, MTRES1, ARID2, HAUS1, PTGS2, PPM1D, ZFYVE16, PEG3, PRKXP1,
TWSG1, LEO1, ZNF84, RNF4, ARL6, CABS1, TMEM167A, ARHGAP18, ELL, AGGF1, LOC100507397, LY75, VCAN, IPPK, DIAPH2-AS1, TMEM26, TSPAN1, RABGAP1L, MPP4, GRK4, SLC24A5, PLCL1, SLAMF7, ABCE1, TMTC3,
SLFN13, TPR, CHD9, MGAT2, LOC441528, GATA3, CEP83-DT, KCNB1, WDR89, EMSY, LOC100130705, STMP1, DNAL1, ADNP2, CDH11, DYNC2I1, TLK2, SFTA3, BMP3, MBNL1, ERICH3, COG4, RTN1, SPRTN, E2F3,
LOC400768, RAP1GDS1, SNX4, B3GAT2, LOC100128922, TTC3, MOBP, SLC60A2, KLHL5, CCDC148, B3GNT2, LANCL3, LOC101927018, BBX, GABRA1, TMEM64, ZNF355P, TUT4, LOC101929089, RAB29, PSME2, TCF12, COPS5, GLS, ZNF322,
ADGRL3, DLG5, ARHGEF12, IL17D, CEP170, GALNT1, GZF1, PGM3, FGF9, DNAJC16, STAT1, CXADR, ANKRD44, TMF1, RASA2, POF1B, PDCD6IP, GCNT1, SATB2, FUT4, SERTAD3, ZNF492, DNAAF9, PAX8-AS1, CXCL6,
HIPK2, FASTKD1, LINC01426, ZNF44, ACSL4, CIP2A, SERTAD4, MRPL50, POFUT1, PGK1, PLA2G7, ATG16L1, ZNF586, COMMD9, CASP9, CACNB2, RADX, UBA52, SLC15A3, CCDC68, AAMDC, TRAF5, RANBP17, SEC62, SYNJ2,
FAM81B, ARL17A, LOC100049716, MACROH2A1, RPS27A, TRHDE-AS1, SMU1, CRB1, JKAMP, PHF3, USP12, FBXL17, ATXN1L, CBLB, MECOM, TBCEL, CNOT10, BRWD1, DRC9, IWS1, SLC25A31, ARL15, TAF4B, PGM5-AS1, ANKRD6,
CACHD1, LOC389834, SNTG1, IKBIP, BTG3, MTBP, UBE2B, ZSWIM6, AVPR1A, LRCH1, SLCO4C1, YY1AP1, TMEM59, FIRRM, SCAND1, HOXA1, ZNF286A, SPIN1, FBXW8, PPP6C, DCP1A, FABP3, CCSAP, HGSNAT, LINC00667,
SOX5, SCIN, SERBP1, DDIAS, HMGN2P46, THUMPD1, ACTR8, MTERF4, LOC100505878, AMPH, PCDHGA11, MYBPH, MGAM, WDR47, LOC101929645, SNHG4, RAD23B, RHOQ, PAIP2, ZNF780B, SPINK1, TDRD1, ATP2C1, ZNF506, MPI,
CFAP47

Decreased expression (299):
CR1, CFAP221, MMP28, MPZL2, CFAP57, ATP4B, PTPRS, MUC4, ADAMTS17, LINC00689, LAMC3, HAP1, CD300A, DSTNP2, TYR, TSGA10IP, LILRA5, PAX2, TNRC18, KSR1, ARHGAP30, SULT1E1, RAC2, SLC12A4, CLDN10-AS1,
GABRD, TSPAN16, PAX6, KXD1, PDE6B, AQP4, TTLL2, LOC100288238, EPHB6, GNAT3, ADGRG3, KRT17, GGT1, KRT75, ACO2, LIX1, SOCS1, HGF, LILRA2, LOC101928201, VIPR2, CFAP91, AQP5, CHDH, TMC1,
CRYBG2, LOC101928663, SLC25A42, C21orf91-OT1, RAB37, LOC439933, C6orf58, TMEM232, TSGA13, B3GAT1-DT, SRC, CD36, CNN1, HTR2A, OVOL1, SGCD, LOC441204, BMPR1B, HMGCS2, CEACAM3, PTTG3P, ALS2CL, LINC01310, RPS4Y1, TBX5,
SVEP1, CCDC54, GGN, TXNRD2, F12, MAPK4, PAX5, ENTPD5, COL14A1, CHRNB4, L3MBTL1, RHO, FHIP2B, SLIT3, ZDHHC18, ZNF311, DNASE1L2, CST11, LOC285043, FCRL3, FARP2, ZBP1, TSPYL6, TTC23L, MYH11,
GALNT14, LOC255177, GSDMC, MAPT-AS1, LRRC77P, DNM1P46, GPR78, EGFLAM-AS4, GALNT18, EQTN, PPP3CB, LCK, LLGL1, ADCY5, ATP6V0D2, LINC00382, FDPSP2, SFTA1P, P2RX2, PTPRD, IL23R, KIAA0319, GFI1B, ADCYAP1R1, AQP6,
ARL11, OPRPN, DKFZP451A211, BOLL, APOA2, MORN1, MYO15B, MARVELD3, PPDPFL, VWA8-AS1, C5orf63, GPLD1, HIRIP3, SLC1A2, F7, LOC100130741, GARIN2, KCNJ9, CYP2J2, LILRA4, CCND2, HLF, PFKP, SIM1, DUOX2,
LOC729324, LOC100240728, C1QB, VNN3P, ALB, TRAV8-3, PPOX, COL6A5, LOC100422737, FRS3, LINC00937, OFCC1, CRLF2, LOC400622, ZAR1, MS4A6E, ALDOAP2, LOC554206, FAM149A, LMO7DN, ZSWIM5, MRGPRF-AS1, LOC101928861, TBX1, LINC00424,
ERMN, PNMA3, CYP2D6, CDC14C, SERP2, SIGLEC7, SYT13, HOPX, SNX20, LINC01267, ZFY-AS1, PAMR1, EFNA2, TMEM26-AS1, RAB7A, PTPN18, LOC400794, PDHA2, S100A12, PGAP3, LOC101928551, MVK, POM121L9P, POU2AF1, PLAC4,
EGFLAM-AS2, PHF24, PANTR1, GPR35, HRC, APLF, C15orf62, YWHAG, HBM, DES, DRP2, PTPRN2, LOC100288123, LOC149351, PTTG2, LOC101928519, TMEM177, IGFBP1, LOC340340, HECW1-IT1, PSPN, DOCK8, GAST, NPBWR2, PSMG4,
TSPY1, KLK8, CDH4, RASAL1, SNAP91, SPTB, MUC20, BIN1, BARX2, RGS6, KRTAP5-AS1, COL11A1, LHX5, SLC9B1, RSPH9, GSTT4, SRD5A3-AS1, SEL1L2, FGFR2, CDH6, REG1B, PRLR, SIRPG, SNX32, BFSP2-AS1,
LINC01088, TRBV24-1, AMBP, CFAP92, STS, TMEM9, GRIK1-AS2, KRT35, RNF181, LINC00612, HNF4A, BHMT, NDST2, TNFRSF18, LOC401312, MUC7, CD86, OR2L2, NPBWR1, CCL17, SLC5A2, ST3GAL3, TAL1, COX8C, IGL,
LOC731424, H2AC15, AVPR1B, H2BC11, DDX4, RETN, LRRC4, CROCC, ACTBP9, CLDN17, CCR1, NLRP12, FGD5, CHL1-AS2, SCAMPER, EPN2-AS1, TMEM273, LOC100506274, GLS2, ZKSCAN7, KRT74, KCNK2, GIMAP6, REPS2
